Cell-essential genes in HL-60
Homo sapiens, BioGRID ORCS

The threshold used to determine significant genes is -log10(corrected p-value)>1.3

Cells: HL-60 (Acute Myeloid Leukemia Cell Line)
Setup: Timecourse, 12 Doublings
Phenotype: cell proliferation
Library: Human CRISPR Knockout Pooled Libraries (Enriched Sub-pools) (CRISPRn, knockout, Cas9)
Format: Pool, negative selection
Genes scored: 7114
Analysis: Kolmogorov-Smirnov
Hit criterion: Score.2 (Log10 (Corrected p-Value)) > 1.3
Study: Wang T (2014), PMID 24336569

Hits (59):
- POLR2A (RNA polymerase II subunit A): Essentiality Score -2.84
- POLR2I (RNA polymerase II subunit I): Essentiality Score -2.65
- CDAN1 (codanin 1): Essentiality Score -2.47
- WDR74 (WD repeat domain 74): Essentiality Score -2.36
- AIRIM (AFG2 interacting ribosome maturation factor): Essentiality Score -2.31
- CENATAC (centrosomal AT-AC splicing factor): Essentiality Score -2.29
- TRIB1 (tribbles pseudokinase 1): Essentiality Score -2.2
- SF3A3 (splicing factor 3a subunit 3): Essentiality Score -1.99
- HSPA9 (heat shock protein family A (Hsp70) member 9): Essentiality Score -1.83
- SPC24 (SPC24 component of NDC80 kinetochore complex): Essentiality Score -1.8
- MED30 (mediator complex subunit 30): Essentiality Score -1.78
- RPS27 (ribosomal protein S27): Essentiality Score -1.77
- TEDC1 (tubulin epsilon and delta complex 1): Essentiality Score -1.76
- CDC123 (cell division cycle 123): Essentiality Score -1.73
- PSMD2 (proteasome 26S subunit ubiquitin receptor, non-ATPase 2): Essentiality Score -1.66
- HSPA5 (heat shock protein family A (Hsp70) member 5): Essentiality Score -1.65
- CCT4 (chaperonin containing TCP1 subunit 4): Essentiality Score -1.61
- POLA2 (DNA polymerase alpha 2, accessory subunit): Essentiality Score -1.58
- THAP11 (THAP domain containing 11): Essentiality Score -1.57
- NIFK (nucleolar protein interacting with the FHA domain of MKI67): Essentiality Score -1.52
- TPT1 (tumor protein, translationally-controlled 1): Essentiality Score -1.5
- RMP64 (ribonuclease MRP subunit p64): Essentiality Score -1.49
- DONSON (DNA replication fork stabilization factor DONSON): Essentiality Score -1.49
- SLC7A6OS (solute carrier family 7 member 6 opposite strand): Essentiality Score -1.48
- CRCP (CGRP receptor component): Essentiality Score -1.48
- PREB (prolactin regulatory element binding): Essentiality Score -1.47
- MCL1 (MCL1 apoptosis regulator, BCL2 family member): Essentiality Score -1.47
- IARS1 (isoleucyl-tRNA synthetase 1): Essentiality Score -1.43
- KAT5 (lysine acetyltransferase 5): Essentiality Score -1.42
- POLR3K (RNA polymerase III subunit K): Essentiality Score -1.41
- POLR3H (RNA polymerase III subunit H): Essentiality Score -1.4
- EXOSC4 (exosome component 4): Essentiality Score -1.37
- INTS15 (integrator complex subunit 15): Essentiality Score -1.36
- PHB2 (prohibitin 2): Essentiality Score -1.35
- SRSF2 (serine and arginine rich splicing factor 2): Essentiality Score -1.35
- POLR2E (RNA polymerase II, I and III subunit E): Essentiality Score -1.34
- EIF1AD (eukaryotic translation initiation factor 1A domain containing): Essentiality Score -1.33
- CDK6 (cyclin dependent kinase 6): Essentiality Score -1.33
- PRMT5 (protein arginine methyltransferase 5): Essentiality Score -1.32
- MPHOSPH10 (M-phase phosphoprotein 10): Essentiality Score -1.3
- SNAPC5 (small nuclear RNA activating complex polypeptide 5): Essentiality Score -1.29
- PDS5A (PDS5 cohesin associated factor A): Essentiality Score -1.27
- SRSF3 (serine and arginine rich splicing factor 3): Essentiality Score -1.26
- FEN1 (flap structure-specific endonuclease 1): Essentiality Score -1.17
- UHRF1 (ubiquitin like with PHD and ring finger domains 1): Essentiality Score -1.17
- CARNMT1 (carnosine N-methyltransferase 1): Essentiality Score -1.14
- WEE1 (WEE1 G2 checkpoint kinase): Essentiality Score -1.13
- EIF4A3 (eukaryotic translation initiation factor 4A3): Essentiality Score -1.12
- RPS4X (ribosomal protein S4 X-linked): Essentiality Score -1.04
- SLC25A26 (solute carrier family 25 member 26): Essentiality Score -1.04
- MAD2L1 (mitotic arrest deficient 2 like 1): Essentiality Score -0.97
- HECTD1 (HECT domain E3 ubiquitin protein ligase 1): Essentiality Score -0.951
- RAN (RAN, member RAS oncogene family): Essentiality Score -0.774
- BPTF (bromodomain PHD finger transcription factor): Essentiality Score -0.725
- ACTN1 (actinin alpha 1): Essentiality Score 0.47
- GSK3A (glycogen synthase kinase 3 alpha): Essentiality Score 0.574
- CSNK2A2 (casein kinase 2 alpha 2): Essentiality Score 0.849
- CDK10 (cyclin dependent kinase 10): Essentiality Score 0.859
- MARK3 (microtubule affinity regulating kinase 3): Essentiality Score 1.03
